CLDN5
Homo sapiens, Harmonizome dataset CM4AI KOLF21J CRISPRi Gene Perturbation Atlas

claudin 5. This gene encodes a member of the claudin family. Claudins are integral membrane proteins and components of tight junction strands. Tight junction strands serve as a physical barrier to prevent solutes and water from passing freely through the paracellular space between epithelial or endothelial cell sheets. Mutations in this gene have been found in patients with velocardiofacial syndrome. Alternatively spliced transcript variants encoding the same protein have been found for this gene. [provided by RefSeq, Aug 2008] (NCBI Entrez Gene Database, 7122)

Set type: gene perturbation
Association: gene-gene perturbation associations by differential expression of gene A following perturbation of gene B
Measurement: gene expression by RNA-seq

Increased expression (225):
ERAS, SLC6A4, SLC6A3, SLC26A1, ADGRE3, SPINK4, DCAF4L1, RAX, MILR1, SOX18, CSRP3, PDE6A, NRN1, LOX, ZMAT4, CFHR3, CCDC116, SLC6A18, CD5, CFAP74, MYBPHL, MICALL2, OR10A3, ADAT3, PNOC,
RFX6, OXT, LGALS4, THSD1, NMUR1, DNAH2, FGF4, GMNC, DRGX, SLC25A47, UCP1, CSTL1, KCNJ1, SHCBP1L, MYOM3, GSG1, TNS4, UBA7, TWIST1, THSD8, POM121L2, TREX2, SRPK3, MIOX, TTR,
OR52E5, GCSAM, IMPG1, HTR3E, DUSP8, LDB3, C8orf90, H4C12, CFAP107, DUSP29, JAML, NSG2, NECTIN4, YIPF7, ROPN1L, SDR16C5, DLK2, PTP4A1, CD79A, IL31RA, CTH, HPR, MAG, AGT, CCDC17,
ATP13A5, NPIPB9, NHLRC4, ACE2, GDF9, FMR1NB, SAMD15, CDKN2C, EXOC3L1, CREB3L3, TBX3, ARHGEF38, CPED1, ACSM5, KCNA6, OTOP1, LCT, EXTL1, CST1, CPSF4L, CYP1A1, IGFALS, SLC6A17, RAB40A, NOG,
SOWAHA, PRSS56, CPA2, IL12A, TSPAN32, ZMYND15, CABP7, ENDOU, TMEM132D, ARHGAP20, FAM177B, NPBWR1, APOC4, CRHBP, VAV1, DLX2, CTSF, LRRC25, ARHGAP40, MEPE, TEX29, GOLGA8N, B4GALNT1, MORN5, AMN,
MAMLD1, SYNPO, TEKT1, ZNF80, LRRK2, CFAP47, FSHR, SAMD9, ITGB7, RAD9B, ACKR2, FOXG1, TFCP2L1, ANGPTL6, PPP1R3C, ADRA1B, LAMP3, LYZL1, DMRTC1, TMEM156, POTEI, CARD6, ASCL2, KMO, ACKR1,
SHBG, CWF19L2, TMEM220, DUSP14, ARHGEF19, TRAF3IP2, BCL11B, C19orf38, FREM3, ZNF487, ZNF799, PEDS1, TPPP2, MAP3K4-AS1, MN1, APCDD1, DNAH10, TRPA1, TDRD12, UPP1, SSR1, CADM2, GIN1, BTF3, TNPO1,
PDE5A, DUSP15, BAG1, BMI1, POLH, LYN, LYRM4, RFC3, INO80B, GATAD2A, B3GNT3, ACOX2, MATR3, AP4S1, MACC1, CNTN2, ELAVL1, HS6ST3, REC8, DMWD, MPP4, PYDC1, TRIM32, CASP2, FBN3,
FBXO42, ZNF320, FURIN, RCAN3, CLDN12, METTL6, ATP5PD, EIF4A2, DVL1, BACC1, TSNARE1, LPAR1, CDKL1, FBXO2, PDCD2, NME2, KANK4, BMP4, PLEKHA1, SPATC1, YIF1A, NDUFA12, LMAN2, ACAD9, SLC22A25

Decreased expression (136):
- HPGD (15-hydroxyprostaglandin dehydrogenase)
- PSTPIP1 (proline-serine-threonine phosphatase interacting protein 1)
- CDCP2 (CUB domain containing protein 2)
- ANGPTL4 (angiopoietin like 4)
- ATG9B (autophagy related 9B)
- PLIN4 (perilipin 4)
- OTOGL (otogelin like)
- THEM6 (thioesterase superfamily member 6)
- MUTYH (mutY DNA glycosylase)
- BCAS1 (brain enriched myelin associated protein 1)
- IL4I1 (interleukin 4 induced 1)
- CRYAB (crystallin alpha B)
- PXT1 (peroxisomal testis enriched protein 1)
- EPCIP (exosomal polycystin 1 interacting protein)
- DDX47 (DEAD-box helicase 47)
- ICAM5 (intercellular adhesion molecule 5)
- GPR183 (G protein-coupled receptor 183)
- DRP2 (dystrophin related protein 2)
- DLX4 (distal-less homeobox 4)
- GABRA4 (gamma-aminobutyric acid type A receptor subunit alpha4)
- CD300A (CD300a molecule)
- PAX5 (paired box 5)
- MUC20 (mucin 20, cell surface associated)
- LRRC55 (leucine rich repeat containing 55)
- FAM216B (family with sequence similarity 216 member B)
- IL2RB (interleukin 2 receptor subunit beta)
- KISS1R (KISS1 receptor)
- ZNF879 (zinc finger protein 879)
- TMEM171 (transmembrane protein 171)
- TLDC2 (TBC/LysM-associated domain containing 2)
- NPB (neuropeptide B)
- DACT2 (dishevelled binding antagonist of beta catenin 2)
- RALGDS (ral guanine nucleotide dissociation stimulator)
- AMBP (alpha-1-microglobulin/bikunin precursor)
- MLIP (muscular LMNA interacting protein)
- C1QTNF1 (C1q and TNF related 1)
- ZNF843 (zinc finger protein 843)
- TCF24 (transcription factor 24)
- RASL11A (RAS like family 11 member A)
- ZNF750 (zinc finger protein 750)
- ZFP3 (ZFP3 zinc finger protein)
- TCAP (titin-cap)
- CSDC2 (cold shock domain containing C2)
- PNPLA5 (patatin like domain 5, triacylglycerol lipase)
- PNLIPRP1 (pancreatic lipase related protein 1)
- DNAI7 (dynein axonemal intermediate chain 7)
- CATSPERZ (catsper channel auxiliary subunit zeta)
- IHO1 (interactor of HORMAD1 1)
- GTF2A1L (general transcription factor IIA subunit 1 like)
- PHOX2A (paired like homeobox 2A)
- ULBP3 (UL16 binding protein 3)
- SHOX2 (SHOX homeobox 2)
- RAD21L1 (RAD21 cohesin complex component like 1)
- CEBPA (CCAAT enhancer binding protein alpha)
- GSTT2B (glutathione S-transferase theta 2B)
- GCOM1 (GCOM1, MYZAP-POLR2M combined locus)
- LAIR1 (leukocyte associated immunoglobulin like receptor 1)
- SEMA3G (semaphorin 3G)
- GABRR2 (gamma-aminobutyric acid type A receptor subunit rho2)
- TGFBR3L (transforming growth factor beta receptor 3 like)
- ESR1 (estrogen receptor 1)
- ABTB2 (ankyrin repeat and BTB domain containing 2)
- RASA4B (RAS p21 protein activator 4B)
- C6orf120 (chromosome 6 open reading frame 120)
- GABRB1 (gamma-aminobutyric acid type A receptor subunit beta1)
- ADM2 (adrenomedullin 2)
- KLC3 (kinesin light chain 3)
- HYAL1 (hyaluronidase 1)
- SUSD5 (sushi domain containing 5)
- ARL11 (ARF like GTPase 11)
- PDXK (pyridoxal kinase)
- SNRPA1 (small nuclear ribonucleoprotein polypeptide A')
- SRP54 (signal recognition particle 54)
- TMEM129 (transmembrane protein 129, E3 ubiquitin ligase)
- JUNB (JunB proto-oncogene, AP-1 transcription factor subunit)
- DNAJC2 (DnaJ heat shock protein family (Hsp40) member C2)
- PIK3R2 (phosphoinositide-3-kinase regulatory subunit 2)
- LPIN3 (lipin 3)
- BEST1 (bestrophin 1)
- CR2 (complement C3d receptor 2)
- DACT3 (dishevelled binding antagonist of beta catenin 3)
- ZNF20 (zinc finger protein 20)
- ALG5 (ALG5 dolichyl-phosphate beta-glucosyltransferase)
- SPDYE3 (speedy/RINGO cell cycle regulator family member E3)
- IRAK1BP1 (interleukin 1 receptor associated kinase 1 binding protein 1)
- HNRNPU (heterogeneous nuclear ribonucleoprotein U)
- CDC20 (cell division cycle 20)
- PPP1R3D (protein phosphatase 1 regulatory subunit 3D)
- PLN (phospholamban)
- GABARAPL1 (GABA type A receptor associated protein like 1)
- CTTN (cortactin)
- LEKR1 (leucine, glutamate and lysine rich 1)
- SFTPD (surfactant protein D)
- SMOC1 (SPARC related modular calcium binding 1)
- HAPLN3 (hyaluronan and proteoglycan link protein 3)
- STEAP1B (STEAP family member 1B)
- NAT10 (N-acetyltransferase 10)
- ANKEF1 (ankyrin repeat and EF-hand domain containing 1)
- SERPINE3 (serpin family E member 3)
- AGK (acylglycerol kinase)
- FBXO45 (F-box protein 45)
- TECR (trans-2,3-enoyl-CoA reductase)
- EIPR1 (EARP complex and GARP complex interacting protein 1)
- CACHD1 (cache domain containing 1)
- MTHFS (methenyltetrahydrofolate synthetase)
- SEPTIN8 (septin 8)
- GPR108 (G protein-coupled receptor 108)
- GLI2 (GLI family zinc finger 2)
- ERV3-1 (endogenous retrovirus group 3 member 1, envelope)
- ADRM1 (ADRM1 26S proteasome ubiquitin receptor)
- SOCS6 (suppressor of cytokine signaling 6)
- TMEM216 (transmembrane protein 216)
- GALNT4 (polypeptide N-acetylgalactosaminyltransferase 4)
- HSBP1L1 (heat shock factor binding protein 1 like 1)
- PAXIP1 (PAX interacting protein 1)
- C1R (complement C1r)
- H2AC7 (H2A clustered histone 7)
- MATN3 (matrilin 3)
- MIS18A (MIS18 kinetochore protein A)
- EBF1 (EBF transcription factor 1)
- MRPS35 (mitochondrial ribosomal protein S35)
- BEX1 (brain expressed X-linked 1)
- PCDH10 (protocadherin 10)
- SSBP2 (single stranded DNA binding protein 2)
- P4HA3 (prolyl 4-hydroxylase subunit alpha 3)
- ZSCAN30 (zinc finger and SCAN domain containing 30)
- NCAPH2 (non-SMC condensin II complex subunit H2)
- USP16 (ubiquitin specific peptidase 16)
- TIMM17A (translocase of inner mitochondrial membrane 17A)
- ESPL1 (extra spindle pole bodies like 1, separase)
- YTHDC2 (YTH N6-methyladenosine RNA binding protein C2)
- AK8 (adenylate kinase 8)
- EXOC5 (exocyst complex component 5)
- NINJ2 (ninjurin 2)
- SCG3 (secretogranin III)
- SPRED2 (sprouty related EVH1 domain containing 2)
